Organism: Homo sapiens
Source: Enrichr library Drug Perturbations from GEO
Set type: genes differentially expressed after treatment with a drug or compound
Resource: http://www.ncbi.nlm.nih.gov/geo/

Up-regulated or higher (302):
A2M, ACAN, ACKR4, ADCY9, ADGRE1, AKAP12, ALDH1A1, ALDH9A1, ALDOC, ANKRD11, ANXA5, APOA1, APOE, AREG, ARPC1B, ASIC4, ATP5F1E, B2M, BACE2, BASP1, C1QA, C1QB, C1QTNF3, C5AR1, CALM2,
CAP1, CASP1, CCL14, CCL4, CCL5, CCNE2, CD14, CD163, CD5L, CDKN1A, CEACAM1, CEBPB, CELF2, CEMIP2, CHPT1, CLDN10, CLEC2B, CLEC3B, CLIC2, CLSPN, CLU, COL7A1, CPN1, CPVL, CREBL2,
CREG1, CRHBP, CRYZ, CSF3, CSTB, CTAG2, CTSB, CTSS, CXCL12, CXCL2, CXCL3, CYCS, DAB2, DDX17, DDX3Y, DDX6, DEDD, DNAJB6, DYNLT1, EEF1A1, EGFL7, EID1, EIF1AY, EIF3D, EIF3E,
EIF5A, ENTPD4, EPB41L3, EVI2A, F13A1, FABP4, FABP5, FAM107A, FBN1, FCGR3B, FCN1, FEZ1, FOSB, FPR1, FTH1, FUCA1, FYB1, GADD45A, GARS1, GATM, GHITM, GIPC1, GLUL, GNAQ, GPNMB,
GPRC5C, GPX3, GRAP2, GSTM1, GSTM2, GSTM3, GSTT1, GUCY1B1, H1-2, H2AC18, H2BC21, H3-3B, H3P6, H4C3, H4C6, HACD1, HADHB, HBP1, HCK, HINT1, HLA-A, HLA-B, HLA-C, HLA-DMA, HLA-DPB1,
HLA-DQA1, HLA-DQB1, HLA-DRA, HLA-DRB4, HLA-DRB5, HLA-E, HLA-G, HLF, HMOX1, HNRNPA1, HNRNPDL, HOXA5, HOXA6, HOXA9, HS3ST2, IBSP, ID2, IDH1, IDUA, IFI27, IFIT1, IFITM2, IFITM3, IFNG, IGSF6,
IL17A, IL1B, IRF5, ITPR1, KAT7, KDM5D, KMO, LAPTM4A, LAPTM4B, LDHA, LDHB, LEPROT, LGALS3, LILRB2, LIPA, LITAF, LOC100507328, MAFB, MAFF, MAP1LC3B, MAPRE2, MARCKS, MCL1, MCOLN1, ME1,
MED13, MMD, MMP2, MRC1, MS4A4A, MS4A6A, MUSK, MYCN, NAGK, NAMPT, NDUFB5, NDUFC1, NDUFV2, NMU, NPC2, NPDC1, NPEPPS, NPL, NPM1, NR4A2, NR4A3, NUP153, NUPR1, PABPC1, PCDH9,
PDE4B, PEBP1, PFKFB3, PGK1, PIR, PKP2, PLA2G7, PLD3, PLTP, PPA1, PPBP, PPIH, PRB1, PRB4, PRKCH, PRKG1, PRKG2, PTGS1, PTPRC, RAB40B, RACK1, RAG1, RAPGEF2, RBP1, RGS1,
RGS2, RHOB, RNASE1, RNF13, RPL10, RPL15, RPL19, RPL21, RPL23A, RPL27A, RPL30, RPL31, RPL37A, RPL41, RPL5, RPL6, RPL7, RPLP1, RPS15A, RPS18, RPS23, RPS24, RPS25, RPS27, RPS27A,
RPS29, RPS3, RPS3A, RPS4Y1, RSL24D1, RUNX1, S100A11, SAT1, SC5D, SCD, SDCBP, SEC22B, SELENOP, SEPTIN2, SERPINA1, SERPINB2, SERPINI2, SGK1, SH3BGRL, SIGLEC7, SIK1, SIX3, SLCO2B1, SMS, SNN,
SNX5, SOCS2, SRSF2, TFE3, TM7SF3, TMED2, TMX1, TNFAIP3, TNFSF10, TPBG, TPD52, TPT1, TSC22D1, TWSG1, TYROBP, UBL3, VCAM1, VEGFA, VSIG4, WNT7A, XRCC3, YWHAE, ZFAND6, ZFP36, ZFP36L2,
ZNF185, ZNF91

Down-regulated or lower (298):
AASDHPPT ACTR2 ADA AKR7A2 ALDOA ALOX5AP ANP32A AP2M1 AP3D1 APAF1 ARHGAP4 ARID1A ATF4 ATP2A3 ATP6V0B B4GALT1 BAG5 BCKDHA BCL11A BCL2 BLNK BRD2 CA3 CALM1 CAPG
CBFA2T3 CCR2 CD34 CD48 CD52 CDC25A CDC40 CDC42SE1 CDK13 CFLAR CHIA CHST12 CLC CLCA2 CLEC11A CLEC5A CLK1 CNOT8 CORO1A COX7A2L CPSF1 CPSF6 CRIP1 CSF2RB CSF3R
CSNK2B CSTA CTDSP2 CTPS1 CTSG CTSW CUL1 CUL4A CUTA CYBA DAD1 DAZAP2 DBR1 DCK DDB1 DDOST DDX11 DDX39B DHRS4 DICER1 DLK1 DNAJA2 DNAJC15 DPYSL2 DSE
DYNLL1 EEF1D EGR1 EIF2S3 EIF3G ELOB EMP1 EMP3 EPO ERCC3 ERLIN2 ETAA1 ETV6 EXOSC10 EXT2 EZR FAM13B FECH FEN1 FLNA GAS7 GCNT2 GLT8D1 GLUD1 GNB1
GNB1L GPAA1 GPR171 GPX1 GTPBP6 GUSB HADHA HAL HARS1 HBA1 HBB HBD HBG2 HCLS1 HIRA HIRIP3 HMBS HNRNPA2B1 HNRNPAB HNRNPH1 HNRNPL HNRNPM HPGDS HSD17B10 HSPA9
ICAM3 IDH2 IER2 IFI6 IFNA2 IGFBP2 IL2RG ILF2 IMPA2 INHBC INSR IPO7 IQGAP1 IRF7 IRF8 ITGB2 ITM2C JCHAIN JUN KCNH2 KDM5B KIF11 KLF4 KLF6 KRIT1
KRR1 LGALS1 LGALS3BP LMNB1 LMO4 LOC642846 LOC81691 LTB LY75 LYL1 MAP3K4 MCM2 MCM3 MCM5 MCM6 MDH2 MED16 MFHAS1 MICB MLF2 MNDA MPO MRPS12 MXRA7 MYBBP1A
MYL4 MYL6 NCF4 NDUFA10 NDUFA8 NDUFB8 NDUFS6 NDUFV1 NFE2 NKTR NOMO2 NUCB1 NUCLEOLIN NUDT1 NUTF2 OGA PABPC4 PAFAH1B1 PAFAH1B3 PALM2AKAP2 PARK7 PDS5B PFDN5 PFN1 PIK3C3
PIK3CD PKM PLP2 PMAIP1 POLR2A PPIB PPP1CB PPP1R15A PPP3CA PPP4C PRDX2 PRIM1 PRKCSH PRMT1 PRSS3 PSMB3 PSMB7 PSMC3 PSMC5 PSMD13 PSMD3 PSME2 PSMF1 PSPH PTPN7
RACGAP1 RAD23B RAD50 RAD51 RAD54L RANGAP1 RBBP4 RBM4 RFC4 RFXANK RNASE6 ROCK2 RPA1 RPL38 RPN1 RPS26 RPS6KA1 S100A12 S100A4 S100A8 SAFB SART1 SDF4 SEPTIN9 SERF2
SERPINE2 SF3B3 SIPA1 SLC2A4RG SMAD5 SMARCA2 SMARCC1 SMC1A SMURF2 SNHG17 SNRPD2 SPIB SPRY2 SRPK1 SRPK2 SRRM2 SRRT SSR4 STK10 STT3A TAP2 TAPBP TARBP1 TAX1BP3 TECR
TMEM258 TNPO1 TOP1 TPSAB1 TRA2A TRH TRIB1 TRIM27 TRIM8 TSPAN3 TST TUBA1A UBAP2 UBE2S UBE2V1 UGCG UQCR11 VPREB1 XIST ZFP91-CNTF ZNF217 ZNF410 ZWINT

Gene set: imatinib DB00619 human GSE1418 sample 2521
Study: GSE1418
